# STING1

Organism: Homo sapiens
Source: Harmonizome dataset LINCS L1000 CMAP CRISPR Knockout Consensus Signatures
Set type: gene perturbation
Association: gene-gene associations by differential expression of gene A following perturbation of gene B
Measurement: gene expression by L1000 assay

stimulator of interferon response cGAMP interactor 1 (NCBI Entrez Gene Database, 340061)

Increased expression (250):
PRDX2, A2M, NELL2, TM9SF3, GNAS, ID4, BEX1, GSTT1, NEAT1, IGF1, RAD23B, AZGP1, MAP7, EPB41L3, LPCAT1, NAV2, PTN, SLIT2, ENPP1, MGP, PCP4, MYBL1, ID1, FRZB, TBX3,
IGFBP5, SNX1, ZBTB20, GLOD4, KANK2, PBX1, CDH3, SLC6A8, ACTG2, CDH1, PTPRN2, SCGB2A2, GOLGA8A, CHGB, MAF, CEP15, SERPINA1, PDGFC, PTCH1, DACH1, OLFM1, FBP1, PDE4D, RSRP1, SLC39A6,
MXRA5, CDC20, RHOBTB3, CES1, SFTPB, MATN2, ADGRF5, LONP2, FHL1, DEGS1, CADM1, SLC24A3, KCNN2, APLP2, SRSF1, SFRP1, PDIA3, FUBP1, PNN, SFTPA2, TACC3, ADO, HNRNPA2B1, RASA4, RRBP1,
ARHGEF40, ADGRG2, FN1, ESR1, MAEA, PER3, MYH11, TIMP3, FAM169A, HOOK2, ABCB1, ACD, SLC38A1, GOLGA8H, ADIRF, FGF13, CD36, CSAD, SETD5, AKAP1, KCND3, HMGB3, XIC, MTMR11, SLC29A1,
SGCG, HELLS, PAGE4, TRIP13, NFASC, DHFR, HNRNPM, GPM6B, TSPAN13, NDNF, SELENOP, VDAC1, DPY19L1, FAM120A, TENM1, GTSE1, TIMP1, SLC75A1, BCAP31, CD93, TENT4A, CCDC47, TBL1X, KIF14, CKAP2,
FANCL, NEFH, TUBA1A, HIRA, KRT8, LTBP1, POSTN, ZMIZ1, SCG5, NFIB, PDK3, PHKA2, DKFZP586I1420, CENPE, RGS5, SORBS1, SNX7, SKIC2, RNF128, SQLE, NAP1L2, OLFM4, PDLIM3, IL13RA2, UBE2S,
LPIN2, ANXA6, CDC25B, PCSK1, PKD1P1, CYP2C8, WDR19, HMGB2, ACTC1, TNS3, SMARCC2, SLCO1B3, KIF20A, BCHE, PKIA, ICMT, NACC2, HNRNPA3, PNISR, ARL6IP1, FOXF1, ATP5ME, U2AF1, LDB2, HGF,
CYP39A1, CPE, MYO5C, CRYBG1, TRIO, PTGER4, ISOC1, MAGED1, CENPF, SS18L1, UGT2B4, TFF1, CTSZ, SPINK2, SCUBE2, SLC16A6, TOX3, COL6A3, TMX4, SLBP, SIDT2, DSTN, GPSM2, GALNT11, FUS,
PMS1, ANKS1B, ECPAS, PRKDC, BRD2, PHACTR2, FLNA, CPS1, LSM5, KLK2, VCL, IMPA2, SFTPC, NSD2, LSM7, RTN2, PCGF3, HMGN5, FGFR1, GATA2, CDO1, CBR4, ABCC10, SAXO6, ESF1,
KLK3, RBBP7, ZNF318, ASPM, CYP3A4, DMTF1, TGFBR3, POLG2, HEBP2, CTSC, SORD, RARRES2, CDC42EP3, LIG1, NES, NCAPG2, FSTL1, RABEP2, KPNA2, DDAH1, GGCT, DCPH1, PRKAR1A, SRRM2, NOTCH1

Decreased expression (249):
S100A9, TIMM22, LCN2, S100A8, IFI6, SLPI, TNFSF10, IFI44L, CSTA, MX1, CCL20, CXCL8, HERC6, IFIT1, ISG15, IFI44, ATF3, IFIT3, HERC5, UPK1B, DEFB1, UBE2L6, IFI35, OAS2, GPRC5A,
HSPA2, CASP10, RSAD2, LGALS13, DEPTOR, MBD1, DNMT3A, PI3, KLK10, TPM4, PLSCR1, CSGALNACT1, BIRC3, XAF1, S100A12, ISG20, CLIC5, BAMBI, IL15, NIBAN1, RAB11FIP1, RTP4, LAMP3, IFIH1, SERPINH1,
CXCL1, MAL, TRIM22, HSPA1A, MALL, TNFAIP3, SP100, OAS3, CLDN10, CD55, BCL2A1, IFI27, RGS10, IFITM1, ALOX5AP, HBB, PTK2, LGALS9, MDK, CEMIP, FAM171A1, EIF5A, ANXA3, MX2, IRF7,
SUPV3L1, HTRA1, SERPINB2, CASP4, FOLR1, CNN3, OAS1, CDKN1A, CTSS, CXCL5, KRT6A, S100A7, C3, MAP1LC3B, PLBD1, MYO1C, EMX2, EVI2A, NAT1, TSPAN8, RRAS2, SLC15A2, CRELD2, HSPA8, HPSE,
AKR1C3, WFDC2, AQP3, BIN1, H1-2, CA2, SCEL, TARBP1, MUC16, TRIP6, H2BC5, CFB, MTUS1, GCNT3, TFDP2, SOD2, KLK11, TIMM9, ANXA4, DDX60, PRAME, TM4SF1, UGCG, FXYD2, KLK7,
GSTP1, PLAUR, STK24, ITGAM, IL1RN, GOLT1B, PPP1R15A, BTG2, COMMD3, PARP12, IFITM2, SAT1, CD48, ICAM2, MAGEA3, STAT1, SELENOW, CDC42SE1, AKR1B1, F2RL1, TSPAN14, PLAAT4, EGR1, VSIG4, GUCY2C,
GADD45A, TNFAIP6, CDKN1C, CASP2, RELB, LBH, NPC2, SP110, KLK8, USP18, H2AC25, OPTN, POLDIP2, SAMD9, DNAJB1, CNP, CASP8, H2AC6, LY6D, APOBEC3A, NQO1, PLLP, SGK1, SSR3, LYPD1,
LOX, IFIT2, OSBPL9, EHF, CAPNS1, IL1B, IDO1, SLC1A3, MYBPC1, MMP8, TRIM16, SPRR1B, TCN1, RGS4, LY96, OASL, IFITM3, MVP, SINHCAF, CD38, PMAIP1, POLR2I, APOBEC3G, SLC39A14, YPEL5,
CLCA4, BBOX1, HLA-DOB, LSM1, ALDH3B1, RRAD, TRIM38, SRPRB, PSMD5, IPO13, GNAO1, LITAF, CEACAM6, MED6, CHST15, HSPA6, MYL12A, TMEM140, PSMB9, ETHE1, IL15RA, DRC9, CYP1B1, SP140L, TMOD1,
MFAP5, TNIP1, CXCL3, CRIPT, DHRS3, NUPR1, ABCC4, KIFAP3, DKK1, CYB5R1, AK4, ANXA1, AIM2, LRRC17, NDUFB5, MRPL48, IL1R2, CLTB, MARCKS, PARD3, TMEM59, TREM2, CDKAL1, CEL

Link: https://ncbi.nlm.nih.gov/gene/340061
